# BRD-A19661776_-666_A549_24.0_h_10.0_um

Organism: Homo sapiens
Source: Harmonizome dataset LINCS L1000 CMAP Signatures of Differentially Expressed Genes for Small Molecules
Set type: small molecule perturbation
Association: gene-small molecule associations by differential expression of gene following small molecule perturbation
Measurement: gene expression by L1000 assay

Increased expression (30):
SIRPA, ASS1, IDI1, ENC1, ZNF91, CLDN4, MXRA7, SCD, PTGER3, IL13RA1, TBC1D31, VEGFA, CD3D, TFAP2B, CALR, CRKL, IPO13, DDAH1, TGFA, GPX3, POLE2, GRB7, GABRE, PTN, MAN1A1,
SCG5, GREM1, 1060P11.3, AMIGO2, CCL20

Decreased expression (32):
- ABCA8 (ATP binding cassette subfamily A member 8)
- ALCAM (activated leukocyte cell adhesion molecule)
- ALDH3A2 (aldehyde dehydrogenase 3 family member A2)
- ANK3 (ankyrin 3)
- ANKRD10 (ankyrin repeat domain 10)
- ATG3 (autophagy related 3)
- BACE2 (beta-secretase 2)
- BEX3 (brain expressed X-linked 3)
- CD200 (CD200 molecule)
- CDC42 (cell division cycle 42)
- CDH19 (cadherin 19)
- CRIP1 (cysteine rich protein 1)
- CTTN (cortactin)
- CXCL12 (C-X-C motif chemokine ligand 12)
- EIF5 (eukaryotic translation initiation factor 5)
- FABP5 (fatty acid binding protein 5)
- FAM30A (family with sequence similarity 30 member A)
- GAL (galanin and GMAP prepropeptide)
- ID4 (inhibitor of DNA binding 4)
- IFI27 (interferon alpha inducible protein 27)
- IGFBP4 (insulin like growth factor binding protein 4)
- KRT10 (keratin 10)
- LY75 (lymphocyte antigen 75)
- MFAP2 (microfibril associated protein 2)
- RAD23B (RAD23 nucleotide excision repair protein B)
- RBP1 (retinol binding protein 1)
- SLC26A2 (solute carrier family 26 member 2)
- SPRR1A (small proline rich protein 1A)
- TENT5A (terminal nucleotidyltransferase 5A)
- TFF3 (trefoil factor 3)
- TFPI (tissue factor pathway inhibitor)
- TYRP1 (tyrosinase related protein 1)
